Silenced gene: NIBAN2
Species: Homo sapiens
Database: CM4AI KOLF21J CRISPRi Gene Perturbation Atlas, Harmonizome

Up-regulated genes (221):
ABRACL, AKAP4, ANGPTL3, ANKRD39, ANXA2R, APOH, ARCN1, ARHGAP1, ARMH2, ARSI, ART1, ASAH2, ASB9, ASCL1, BAHCC1, BCAT1, BCL6B, BEND3, BHLHE40, C17orf114, C18orf54, C1orf159, C2orf66, C5orf46, CARD9,
CASP4, CCDC9, CCN3, CD8B2, CD99L2, CFAP97D2, CHRD, CKAP2, CMPK1, COL26A1, COX4I2, COX8C, CPA2, CPLX2, CREB3L3, CRYGB, CSTL1, CTF1, DCAF12L1, DDX49, DIP2C, DLK2, DMP1, DMRTB1, DRD5,
EBF2, EHF, ERICH6B, EXOC3L4, EZHIP, FAM153A, FLI1, FNDC7, FOLH1, FOLR1, FOXC1, FOXR1, FPR1, FRG2C, FSIP2, GAPDHS, GARIN4, GBP4, GC, GCOM1, GDPD3, GHSR, GOLGA8H, GOLGA8O, GSDMC,
H3-7, HAMP, HAS1, HNRNPD, HSPB7, IFNE, IFT52, IL40, IRX4, ISL2, KCNE4, KCNJ4, KCNK9, KL, KLHL31, KMO, KNTC1, KRT222, LPAR5, LRRC61, LY6L, MEP1A, MIP, MKNK2, MRC1,
MS4A12, MS4A13, MS4A15, MSH5, MYADML2, MYBPH, MYH1, MYL12A, MYOM3, NAA11, NCKAP5, NDST4, NDUFAF2, NFASC, NME1, NME8, NPIPA7, NSDHL, OAS3, OCIAD1, OR10A4, OR10AG1, OR10G3, OR2AG2, OR2B6,
OR2T8, OR52A5, OR52E4, OR9G1, ORM1, PADI6, PATE2, PCDHA2, PCDHB10, PCDHB12, PDE2A, PDZRN4, PGAM4, PLEKHG7, PMP2, PNMA6F, PNOC, POLM, POLR1E, PRG4, PRH2, PRICKLE4, PROP1, PROZ, PRR35,
PRR4, PRSS22, PRSS36, PRSS37, PTAR1, PXDC1, RAD17, RAX, RERGL, RHOD, RLBP1, RNASE9, RSPO3, SERINC2, SFTPB, SH2D6, SIGLEC9, SLC22A11, SLC23A3, SLC35G1, SLC44A1, SLC5A7, SLITRK1, SMARCA1, SMPD1,
SPACA7, SPINK14, SPRR2F, STAB2, STRBP, SYNRG, TAS2R5, TBC1D10C, TCF7L1, TDRD10, TECR, TEX10, TEX101, TGM3, TGM6, THSD8, TICAM2, TIGD2, TMEM176B, TMEM270, TMEM40, TMPRSS13, TNFAIP3, TNR, TPMT,
TRDMT1, UBE2U, UGT2A1, UQCRQ, URI1, USE1, UTS2B, VMO1, WASHC1, WDFY4, WDR70, YIPF6, ZBTB7C, ZC3H11A, ZIC4, ZNF385A, ZNF492, ZNF558, ZNF606, ZNF70, ZNF883
